Organism: Homo sapiens
Source: Enrichr library RNAseq Automatic GEO Signatures Human
Set type: genes differentially expressed between conditions of a GEO RNA-seq study

Up-regulated or higher (250):
KCNE3, SCRN1, IL1R1, ARMCX1, IL10RA, PDE4D, CPOX, GDAP1, RUNDC3B, SLCO4C1, DPYSL2, DZIP3, PPP1R9A, TGFB3, PBX1, ART4, DOCK8, MYEF2, SLC25A45, OGFRL1, CA1, BEX2, TMPRSS11F, MGLL, XX-FW81066F1.2,
PCTP, PRUNE2, GUCY1B1, FCGR3B, CACHD1, ATP1B1, RPL23AP47, PALLD, NXF3, ASPH, NT5E, ZNF334, PTGS1, IGSF3, AKAP7, GALNT5, GNAI1, MAP7, KL, BEX4, CD96, P4HA1, LY9, P3H2, SATB1,
PECAM1, BHLHE40, MMD, PTH2R, ABHD5, GNAZ, GP5, CA3, AC104389.2, DENND5A, TENM1, ABCB4, AIG1, COL15A1, GOLGA8EP, GP1BA, SERINC2, TRAF3IP3, ALDH1A1, SMIM3, VLDLR, ATP8A1, RHOU, CCL5, CCDC91,
ELOVL7, SLC2A1, CPXM1, SH3KBP1, MEST, SV2A, WDR17, CYTL1, C8orf48, PDGFC, KIF5C, GSPT2, RGS18, HLA-DMA, HLA-DRB5, ZBED10P, ITM2A, HOOK1, PLEK, LRRC7, RTKN2, ITGBL1, KRT73, AKR1C3, COL4A5,
PAQR9, F13A1, LRRC61, DLK1, SEPTIN6, RORA, TMPRSS5, CDC42EP3, ADM, IL20RB, TBC1D12, CPVL, MTCL1, LY6G6F, PRG3, CYSLTR2, CPS1, RGS6, THBS4, MMRN1, PSAP, DUSP6, PRICKLE1, SLC16A9, C1orf115,
TNS3, SLC25A37, PDGFD, SLC14A1, ZNF462, MPIG6B, HLA-DRA, SH3BGRL2, CD4, DPPA4, GCNT2, ADAM28, LAMB3, SH3TC2, VWF, ABCC3, SASH3, HECA, UTRN, BEX1, CRYBG1, DOCK2, TCEAL9, FAM111B, TRO,
CYFIP2, TRIM10, BTG2, TSPYL5, TRPS1, SELP, TENT5A, XAF1, RRAGD, CR1L, WIPF1, CD74, JUN, RTP4, ST6GAL2, HOXA10, DUSP8, MAN1A1, MEIS1, SLC4A1, ZNF660, FAM13A, ARG1, TLE4, FYN,
MOV10, ACSM3, FRY, TNS1, RNF182, ALAD, TNMD, APLNR, UPK1A, ADCY6, RGS3, CNNM1, OXCT1, TES, CDS2, STX11, SOBP, ARRDC3, PREX1, TBXAS1, AKAP12, NFIB, PPBP, ABLIM1, RP11-38J22.2,
PNPLA8, RAB6B, RHD, SH3BP5, SLC46A3, PDE4DIP, RAVER2, LNPK, GUCY1A1, EEPD1, TMEM170B, KLHDC8A, BEX3, CPNE4, CYP4F12, TP53INP1, DTX3, CCDC152, PTPRF, HLA-DRB3, RAB27B, PTPRJ, BMF, ESR2, SERPINE2,
EGLN3, SKAP1, ZNF22, PKHD1L1, HEPACAM2, AGPAT4, GLIPR2, RNASE3, PLXDC2, TRIQK, NID1, EHD3, CELF3, GPR176, EGLN1, SIPA1L1, TMEM233, TMT1A, KRT1, JAKMIP2, CDHR1, TMC5, FYB1, RTL8B, ITPKB

Down-regulated or lower (250):
ZNF717, CBS, BAG3, KIF26A, SACK1H, CCDC86, CALB1, GRAMD4, NIBAN2, SEPTIN9, SACK1G, ZNF829, SNAPC4, SURF6, TAC3, LIMK1, FOSL1, CBX2, MYO1G, FLT4, ZNF135, DYSF, NTRK1, LPCAT4, HSPA1A,
RFLNB, TNFRSF1B, ADAM8, PDK2, GRTP1, BAIAP2, TPSB2, TMEM201, ATAD3B, LAT, NHSL3, IL2RB, LIF, AHNAK, ZNF677, SLC66A2, KRT18, MYBBP1A, CLUH, CELA2A, CEP170B, PRKAR1B, ADGRG1, AQP2, LINC02693,
GPATCH4, ZNF418, GATA2, SORCS2, ALDH4A1, MLC1, RRS1, EMILIN2, ZNF30, ZNF667, DDX51, HSBP1L1, LLNLR-285B5.1, ARHGAP39, CYB561, DEMA1, EHD2, AXL, ZNF681, CREB3L1, ADGRE5, PDIA2, ZNF559, KRT19, CST7,
MYC, SACK1F, MARCKSL1, ZNF799, ZIK1, HIP1R, ZNF826P, ZNF229, ZNF695, HSPA1B, KCTD17, CTSH, CARD9, ZNF263, IFITM1, ZNF492, SAMD10, DOK3, FCHO1, ZNF525, PTGER1, HPDL, TOR4A, F2RL3, TEAD3,
ZSCAN18, ZNF521, ZNF605, ZNF542P, GAL, ZNF875, UNG, NOP56, SLCO4A1, TACC2, CSF1, ZNF502, BCR, IPO4, ETV4, PHLDB1, SLC6A19, GTPBP4, ZNF571, BCAR1, ZNF302, CCND1, GEMIN4, ZNF726, ZNF607,
DNAAF5, LTV1, LAPTM5, MBOAT7, TMEM44, NOP2, SLC25A22, ZNF880, DHRS2, PLEC, ABR, DHX37, ZNF331, ZNF528, ZNF77, ANXA2, PTPN7, NOP16, ZFP28, PLEK2, CARD11, PPP1R26, DPH1, LCP2, TLE1,
TAF7, NOP14, POLR1G, ZNF200, TWNK, ZNF486, ZNF71, STAT5A, EPHB6, AACS, IMPDH1, ZNF682, NSMF, VGF, PALM2AKAP2, PGGHG, MAK16, ZNF506, ZNF595, TRPV2, RHPN1, MAPK15, CLEC11A, HHEX, ZNF134,
PLXND1, NAT10, FHOD1, ELMO1, ZNF347, PUS1, CACNA1H, ZNF610, VAV2, PLXNA1, CALB2, ZNF90, SLC17A9, ID2, GIPC1, GATA5, RRP9, RRP12, LOC102724560, TRIM29, KCNK6, TPSD1, ZNF585A, HSPA8, SLC19A1,
ZNF256, ZNF274, YBX2, ACSBG1, CELA2B, ZFP82, SEMA7A, ESPN, TPSG1, OBSCN, KIFC3, IFITM2, OSBPL6, DOCK6, LY6E, ZNF329, ZNF14, CBFA2T3, PDE4A, TRIP10, TGIF1, ZNF354C, DDN, MYRIP, TPSAB1,
CLIP2, NCS1, EPHB4, CAVIN1, ANO9, UTP4, ZNF559-ZNF177, HSPA5, HDAC7, IFITM3, CRIP1, RP11-51F16.8, LITAF, NRARP, IL4R, RASAL1, SDC3, PMP22, ENPP3, ZNF75A, PKN3, ZNF649, WDR4, AIFM2, ECM1

Gene set: Ehmt1 Ehmt2 Fetal Hemoglobin GSE71421 1
Study: GSE71421
